# A549 ITSA-1 100NM 72H

Organism: Homo sapiens
Source: Enrichr library Sciplex Drug Perturbation Signatures 2025
Set type: genes differentially expressed after treatment with a drug or compound
Resource: https://jaspar.elixir.no/

Up-regulated or higher (500):
ALDH3A2 ARID1B ST3GAL5 ATP1B1 MAP2K5 NBEA NLGN4Y WDR81 TPD52L1 PTGR1 MUC5B CPNE8 CDC50A MARK4 CCDC125 ZBTB38 GPCPD1 UBXN4 ETF1 SPATA7 RNF115 HERC4 ANKRD17 PLCE1 MYO1D
S100A4 TRIB3 USP53 LRRK2 GRAMD1B SNTB2 TMEM135 PDE8A HPGD DIDO1 GIPC1 PTK2 RNF149 BLTP1 HEATR5A NFIB TBC1D5 CTTN STAT3 PCDH9 NSD3 CMTM4 TTC6 FBXL20 MANF
NCEH1 ITGB5 CNTNAP3B ZNF346 GNPTAB MYO18A ZCCHC7 PLA2R1 NGLY1 LRP10 FGD6 HLCS ATG10 ZNF638 RPS6KC1 SLC35B4 TBL1X RBMS2 THSD7A ZNF251 NECTIN2 PTPRK GNE GSPT1 CSTPP1
ERRFI1 PTAR1 SPIRE1 ALDH1A1 SERINC5 ELF3 AFF1 ANKRD28 TANC1 UBASH3B OGA SQSTM1 HOMER2 BUD23 PITPNM2 GALM SLC7A11 ARHGAP18 GPX2 WDR45B SPATS2 PTPRM OSMR PPP1R21 FILIP1
MSI2 ACSL4 CALCOCO2 KLHL24 VCAN PTGS2 GOLM1 XBP1 ENOSF1 PGM2L1 LOXL2 FBXO28 ZFAND3 HIF1A RAB11FIP3 FGF13 PCDHB16 CHGB FXYD2 PKD1L2 TCP11L2 NR6A1 ETNK1 EAPP PAQR5
HSD17B14 JUP PON2 ZBTB4 NUAK1 TXN2 RRP12 UTY IGF1R TRIO RPL15 SSH1 EHBP1 CARMIL1 CST1 UBE2Q2 RORA ZKSCAN1 KLF7 TM4SF20 PTP4A2 PRKAR1B YWHAG ACYP2 TMBIM6
STOM UGDH SLC7A5 KIAA1549 CYB5D2 ADAM17 ATP6V0A1 ARHGAP24 TNS3 COL4A3 GOLGA3 RHOA NQO1 PTPRJ NEBL CLU CUEDC1 GART SETD5 CHD9 PLD3 TIGAR SEMA3C ZSWIM7 HDAC9
EPHX1 LRP6 DIXDC1 TNFSF15 PCLO CHKA MACROD2 ZFP36L1 IRAK2 FOSL1 INTS7 RNF24 LATS2 FHIT CST3 PLEKHA5 OPHN1 PLCXD3 SEL1L3 GDF15 CYP27C1 REEP3 ZBTB1 SRSF11 TOP2B
ADCY9 GFM1 AGFG1 CUX1 N4BP2L2 POC1B SERPINE1 MBD5 KLF13 UTRN NRG1 DNAAF9 MTHFD2 NUMB ARF4 SREBF2 USP33 CTSD CD55 JMY MDM2 MACROD1 MAP4 DHCR7 XIAP
CDK19 FOSB TNFRSF1A EFR3A OSGIN2 TPM4 KCMF1 ARHGAP5 ERMP1 NEDD4 BIRC6 THSD4 CYP24A1 TIPARP SLA2 PEDS1 PEBP1 NAGLU MAP2K2 SERINC1 CAPN8 PLCD3 TGFB2 NAPEPLD PIK3C2A
PACS1 EEF1A1 KIAA0232 LGALS12 SLC23A1 PACSIN2 PI4KA BCL6 NPLOC4 PIK3C2B WAPL APP CAPN7 AKR1C1 RBM47 PERP PLPP3 COL5A2 DHCR24 CLIP2 EPHA2 SLC20A1 PRKN KANK1 TXNRD1
TPM3 DZANK1 CDK17 HMOX1 GORASP2 LDLR NOSTRIN ANK3 LITAF TBCK FOXJ3 AKR1B1 HECW1 SLC38A2 RERG ABCA1 STX16 FCGBP ZNF148 SMOC1 VSIG10 RPL18 VEZT VPS8 FEZ2
TGFBR3 FBXW7 AHI1 CACNA1D GPRC5A TACC1 SLC35D2 TMTC2 METTL6 DST SLC25A29 AK1 PCMTD1 APPBP2 ECHDC2 TBC1D8 ATXN1 AFF4 ENSA BMERB1 PPARG RAB8B GLS2 CHPT1 EGFR
FOXN3 SCMH1 DAZAP2 SKIL TMEM156 TNPO1 ATXN2L CPEB4 HIKESHI ZMYM2 ARHGAP9 GNS TAF15 FNBP1 LPGAT1 TFPI EPB41 RBM41 EIF4E2 WWOX ADAM10 MAP3K1 NBR1 SLC4A7 DAPK1
ITCH RNF217 PTPN3 ARHGEF3 VASP CYFIP1 EXOC5 BMPR1B RFX7 DNAH14 PLEKHG2 SYMPK DTNB R3HDM2 SOS2 LPP INPP5B THRB CYSTM1 HIP1 RHEB MORF4L1 STK40 UBXN7 CNNM2
IKBIP CAPN2 ARHGAP42 SYT1 CNOT2 FNDC3B CAMK2D AHCYL2 KCNK1 DNHD1 SLC5A11 SFTPA2 PRKAR1A SLC2A13 DNMT3A DENND5A PPP1R9A ANKIB1 MAP2K4 CCNY PHGDH JOSD1 KTN1 TACC2 ITGA3
ITM2C CP UACA SNX25 LRBA VHL BCAS3 PLPP1 SPPL2A TAPBP BICDL1 PNN TNRC6B MKLN1 NPAS2 ASPH RAPH1 TPM1 MYOF TRA2A ZMYM4 TNFRSF10B PCSK5 TANK SLC12A6
EGR1 RIOK3 ARL4C PSMA7 PROCR MAGI2 MSL2 SLC22A23 DENND4A DOCK4 CREBRF TBC1D4 MBNL2 CARS1 RFX3 AKT3 CNTN1 CDC42EP4 SYT17 MYO9A SPOP WWC2 KIDINS220 COL4A4 LHFPL2
PCNX1 CAMKMT LURAP1L MAML3 TRIM66 ALCAM LIPH CYP20A1 ABCG1 RSF1 ZNF609 NR1D2 GALNT11 RPS19 ZBTB20 TPCN1 ARHGEF12 FMNL2 ABCC3 NTN4 CHORDC1 LRMDA ZC3H7B FAM193A TRIM56
ITGA10 FNDC3A APTX TNFRSF10D FOXO1 PNISR PCED1B EXOC6B RABGAP1 RNF145 PNKD SMIM14 CLIP4 TAOK3 SAMD12 SQLE VPS13C FER GCLM ARIH1 FRMD3 S100A6 RILPL1 SETBP1 IFT43

Down-regulated or lower (500):
ABHD12, ABTB2, ACACA, ACLY, ACSL3, ACTG1, ACTN4, ADGRA3, AGAP1, AGR2, AKAP12, AKAP13, AKAP9, AKR1B10, AKR1C2, AKR1C3, ALDH3A1, ANAPC5, ANKFY1, ANP32B, ANXA2, ANXA4, ARHGAP11B, ARID1A, ASAP1,
ASH1L, ASPM, ATAD2, ATAD2B, ATP2A2, ATP6V0E1, ATP8B1, AUTS2, BAZ1B, BICC1, BICD1, BMP6, BRAF, BRCA1, BRCA2, BRI3BP, BRIP1, BSG, CA12, CACNA2D1, CADM2, CALR, CALU, CAMK1D, CAMSAP2,
CANX, CAPNS1, CCDC88A, CCND1, CCT3, CD151, CDC27, CDC42BPA, CDCA2, CDK5RAP2, CENPF, CENPP, CEP128, CEP192, CEP89, CHCHD3, CHD1L, CHD7, CHD8, CHST11, CKAP5, CLASP2, CLDN2, CLINT1, CLTC,
CMIP, CMSS1, CNKSR3, CNOT10, COBL, COMMD1, COX6B1, COX8A, CPLX2, CPT1A, CRIM1, CRK, CSE1L, CSGALNACT1, CTBP2, CTNNA1, CTNNB1, DCAF7, DCBLD2, DDX46, DENND4C, DERA, DHDDS, DHX57, DIAPH3,
DLG5, DNAJC5, DOCK10, DOCK5, DSPP, DUSP16, DYNC1H1, E2F3, EBF1, ECPAS, EEF1D, EEF2K, EIF2AK1, EIF2AK2, EIF4B, EIF4G3, EML4, ENO1, EP300, EPS15, EPS15L1, ERC2, ESF1, ESYT2, ETV6,
EXOC4, EZH2, FADS2, FAM107B, FAM168B, FAM222B, FANCA, FANCI, FARP2, FAT1, FBL, FGFR1, FLNA, FLNB, FLOT2, FLVCR1, FN1, FRMD5, FTH1, FTL, GABRB3, GAPDH, GATAD2B, GCN1, GCNT2,
GDI2, GLI2, GLIS3, GNAQ, GNB1, GNPDA1, GOLGA4, GPC6, GPS1, GRAMD1A, GRB2, GSK3B, GSTP1, GTF2I, GTF2IRD1, HACD3, HDAC8, HDLBP, HECTD4, HERC1, HNF1A, HNRNPA1, HNRNPC, HNRNPUL1, HP1BP3,
HSP90AA1, HSP90AB1, HSP90B1, HSPA5, HSPD1, HUWE1, IBTK, IFT81, IGF2BP1, IGF2BP2, IMMP2L, IMMT, INO80, INPP4B, INVS, IQGAP1, ITFG1, ITFG2, ITGB1, JMJD1C, KANSL1, KCNT2, KDELR1, KDM2A, KDM3B,
KDM4B, KIF11, KIF14, KIF18B, KIF21A, KIF24, KIF4A, KLHDC4, KMT2C, KMT2E, KNL1, KNTC1, KPNB1, KRT18, KRT7, KRT8, KRT81, KSR1, KYNU, LAMB1, LARGE1, LARP1, LDHB, LDLRAD3, LGR4,
LIMCH1, LIMD1, LMAN1, LMBR1, LOC112694756, LRIF1, LRIG1, LYRM4, MAGED1, MAGI3, MAN2C1, MAP1B, MARCKS, MARK3, MAVS, MCM4, MCM8, MCU, MED13L, MELK, METAP2, MGST1, MGST3, MIA2, MIB1,
MKI67, MLEC, MLLT3, MMS22L, MPHOSPH9, MRPL13, MSH2, MSH3, MSRB3, MTUS1, MUC5AC, MUSK, MYO10, MYO19, MYO1B, MYO1E, NAA25, NAA50, NACA, NAP1L1, NCAPG2, NCOA2, NCOA3, NCOR1, NCOR2,
NEB, NF1, NFATC3, NFIA, NFX1, NLK, NOP56, NOP58, NPM1, NRF1, NRP1, NSMCE2, NTRK3, NUCB1, NUCKS1, NUDC, NUP107, ORC3, OSBPL8, P4HB, PABPC1, PALLD, PAPSS2, PARPBP, PBX1,
PBX3, PCCA, PCSK6, PDCD11, PDE10A, PDE4B, PDE4D, PDE7B, PDIA4, PDIA6, PDLIM5, PDSS2, PDZD8, PFN1, PHF14, PHIP, PHLPP1, PHPT1, PIAS1, PIGU, PKM, PKN2, PKP4, PLD5, PLEC,
PM20D1, POLA1, POLR2L, POTEF, PPIB, PPM1G, PPP1R12A, PPP6R3, PRAG1, PRC1, PRDX4, PRELID2, PRKCA, PRKDC, PRKX, PRPF40A, PRPF8, PRR11, PRRC2C, PSD3, PSIP1, PSMD1, PSMD14, PSMF1, PTGES2,
PTPN2, PUM2, PUS7, QSER1, RAB10, RANBP17, RASAL2, RBL1, RBM3, RBMX, RCOR1, REV3L, RHOBTB1, RNF19A, RNF216, ROBO1, ROCK2, RPAP2, RPL10A, RPL12, RPL19, RPL23A, RPL28, RPL3, RPL30,
RPL32, RPL35, RPL37, RPL4, RPL5, RPL7A, RPLP0, RPLP1, RPLP2, RPS12, RPS16, RPS17, RPS2, RPS24, RPS29, RPS5, RPS8, RRBP1, RRM1, RSL1D1, RTN3, RUSC2, SAE1, SBF2, SBNO1,
SEC11A, SEPTIN9, SET, SFXN5, SGCD, SHANK2, SIPA1L3, SLC12A2, SLC22A3, SLC25A2, SLC39A11, SLC3A2, SLC45A4, SMAD2, SMARCA4, SMC5, SMIM44, SMYD3, SND1, SNX29, SNX5, SPIDR, SPTBN1, STAG2, STK24,
SUCLG2, SVIL, TAF1, TAF3, TAGLN2, TASP1, TBL1XR1, TBX18, TCF20, TCF25, TCF7L2, TFCP2, TGFBR2, THOC2, TJP1, TKT, TLE1, TLN1, TMED10, TMEM131, TMEM87A, TMOD3, TNPO3, TNRC18, TOM1L1,
TOP2A, TOPBP1, TPD52, TPI1, TRAM1, TRAPPC9, TRIM28, TRPM7, TSEN2, TTC17, TTC39C, TTL, TUBB, UBA2, UBAP2, UBC, UBE2D3, UBE2E2, UBE2G1, UBE2K, UBE3C, UBL4A, UBR5, UIMC1, ULK4,
USP3, USP34, USP7, VIM, VKORC1L1, VMP1, VPS13B, VPS72, WDHD1, WDR43, WDR62, WDR70, WWC1, XPO1, XRCC5, XRCC6, YWHAE, ZMPSTE24, ZNF146, ZNF367, ZNF644, ZNF710, ZNRF3, ZSCAN5A, ZSWIM6
